Set: CPC005 A375 6H-bvt 948-10.0
Species: Homo sapiens
Database: Enrichr library LINCS L1000 Chem Pert
Set type: genes differentially expressed after treatment with a drug or compound
Resource: https://clue.io/

Up-regulated or higher (107):
DNASE1L1, UTP14A, SOX11, EIF1AX, ATP11A, ARHGAP33, CCHCR1, CHD8, ARHGAP35, CCKBR, CAPN10, NABP1, ATXN2L, MEAK7, ALDH3A1, TCP10L3, BCLAF1, HTR5A, GPR22, HIGD1B, ASB4, HES1, AFF1, RAC2, RREB1,
ALDH7A1, CCND1, FMO2, NPEPL1, PLCE1, DCAF11, CEP170, NR0B1, MAPRE3, ADAMTS7, NPR2, CARMIL1, JPT2, KNL1, ENDOU, PHKB, ERG, ARMC1, KARS1, CD44, CCR9, DDX31, CLDN7, WNT7A, NPHS1,
HNF4G, ATP1A1, CHKB, RPA1, HNRNPAB, ATP6V1F, PTK2B, CEP76, REEP4, ARHGAP19, GOLGA2, AASS, WSB2, ATP2B1, DICER1, UBQLN2, OTUB1, CCND2, GABRB3, PATJ, OGFRL1, CEP57, NOX4, HUS1, ZNF148,
AQP1, NR0B2, ARID4B, NPHS2, TCERG1, ATP5F1D, AURKA, ATP2B3, HEMK1, GLP2R, AKR1B1, MSX1, TAFAZZIN, FAIM, HOMER2, EN1, LLPH, CACNG5, SMNDC1, CENPS, CALU, PGAM1, BAP1, INTS9, CAV1,
APOC1, PKLR, CLN8, PAGR1, CACNA1I, LAP3, C10orf95

Down-regulated or lower (31):
- ABCD1 (ATP binding cassette subfamily D member 1)
- ACOT7 (acyl-CoA thioesterase 7)
- ACTR5 (actin related protein 5)
- ADCY2 (adenylate cyclase 2)
- ARF1 (ARF GTPase 1)
- BIRC3 (baculoviral IAP repeat containing 3)
- BTD (biotinidase)
- CASP3 (caspase 3)
- CHEK2 (checkpoint kinase 2)
- CHN2 (chimerin 2)
- COPB2 (coat protein complex I subunit beta 2)
- CSTF1 (cleavage stimulation factor subunit 1)
- DLK2 (delta like non-canonical Notch ligand 2)
- DNAJB6 (DnaJ heat shock protein family (Hsp40) member B6)
- FBXO38 (F-box protein 38)
- GABRR2 (gamma-aminobutyric acid type A receptor subunit rho2)
- HROB (homologous recombination factor with OB-fold)
- KIF14 (kinesin family member 14)
- KNG1 (kininogen 1)
- NGRN (neugrin, neurite outgrowth associated)
- NTRK2 (neurotrophic receptor tyrosine kinase 2)
- OXA1L (OXA1L mitochondrial inner membrane insertase)
- RUVBL1 (RuvB like AAA ATPase 1)
- SCP2 (sterol carrier protein 2)
- UBE2J1 (ubiquitin conjugating enzyme E2 J1)
- WDTC1 (WD and tetratricopeptide repeats 1)
- ZSCAN12 (zinc finger and SCAN domain containing 12)
- ZSCAN16 (zinc finger and SCAN domain containing 16)
- ZSCAN2 (zinc finger and SCAN domain containing 2)
- ZYX (zyxin)
- ZZEF1 (zinc finger ZZ-type and EF-hand domain containing 1)
